Silenced gene: PACSIN1
Species: Homo sapiens
Database: CM4AI KOLF21J CRISPRi Gene Perturbation Atlas, Harmonizome

Up-regulated genes (226):
ABCA4, ACKR2, ADAR, ADGRV1, AGBL5, ANK3, ANKRD24, ANXA1, AQP10, AQP3, ASIC3, ATP13A5, BCL7B, BFSP2, BIRC6, BMP3, BOD1L1, BRCA1, BRDT, BTBD16, BTN1A1, C21orf58, C8orf89, CACNA2D3, CAMSAP3,
CAPN9, CATIP, CATSPERZ, CCDC27, CCDC3, CD8B2, CFAP107, CFAP45, CHRNB3, CLCA4, CLDN14, CLDN22, CLEC18A, CLEC3A, COL6A5, CPEB2, CPLX4, CPO, CRYBB3, CTPS2, CTRC, CXCL13, CYBB, CYLC1, CYSLTR1,
DALRD3, DAPP1, DDN, DLX2, DNAI7, DPF3, DPY19L3, DUSP16, EBLN1, EFCAB12, EIF4E1B, ENGASE, ENPP6, EPRS1, FAH, FAM153A, FAM177B, FAM240C, FAM53B, FBXO39, FBXO47, FGF10, FKBP6, FOXA2, FOXC2,
FOXI2, FRMPD1, GABRA6, GALK2, GAPDHS, GJC2, GOLGA8O, GOLGA8S, GPR83, GPR87, GRIFIN, GSDME, GTF2I, GUCY1A1, HBG2, HES4, HPGDS, IBSP, IFI35, IFIT1B, IGFL3, IL1RN, INSM1, IRX5, ITK,
ITPRID1, KCNA2, KCNJ4, KLF6, KLK15, KLKB1, LOC114841035, LOC124909439, LPAR5, LRIT3, LRRC3C, LRRC72, LRRD1, LTB, LTK, MARCOL, MLN, MORC1, MOV10L1, MPO, MPP4, MRC1, MS4A12, MSX2, MYH10,
MYL10, NAT16, NCBP2L, NCKAP1L, NDRG3, NLRP9, NMUR1, NOTO, NR0B1, NR1H4, NRSN1, NT5DC4, NTN4, OAS3, OASL, OC90, OGDH, OR4D9, OR51I2, OR52E5, OR52H1, OR9Q1, OTOGL, PAK2, PCBP3,
PDILT, PLA2G4D, PLAAT1, PLVAP, PNLIPRP1, POFUT4, PPCDC, PPM1K, PPP1R12B, PRIMA1, PRR20G, PRRT4, PRRX1, PTCRA, RAB6D, RAD50, REELD1, RGMB, RNASE6, RNF148, RSPH10B, SAMD11, SIGMAR1, SLAMF1, SLC17A3,
SLC26A1, SLC39A8, SLC5A8, SLC6A17, SLCO1A2, SLITRK1, SMARCC2, SMLR1, SPATA20, SPINT3, SPMAP2L, SPMIP10, SPRR1B, SQOR, SRARP, STK33, SUPV3L1, SYNE3, TAS2R46, TBP, TDP1, TENT4B, TEX19, TGM3, THBD,
TMEM217, TMEM273, TMEM276-ZFTRAF1, TNFRSF19, TNFRSF6B, TREML1, TRIM33, TTLL5, TUBA3C, TULP2, UBQLN3, UHRF1, VIT, WNT10B, XKR6, XPNPEP2, YLPM1, ZC3H11D, ZNF253, ZNF331, ZNF503, ZNF609, ZNF804B, ZNF844, ZNF879,
ZNF93
